# Sheath rats neurotransmission myelin kcnip, PMC6355686 (Table2)

Organism: Homo sapiens
Source: Enrichr library Table Mining of CRISPR Studies
Set type: hits from tables of published CRISPR screens

Genes (18):
- AUTS2 (activator of transcription and developmental regulator AUTS2)
- BAG3 (BAG cochaperone 3)
- BCL11B (BCL11 transcription factor B)
- CPLX3 (complexin 3)
- EGR3 (early growth response 3)
- HBEGF (heparin binding EGF like growth factor)
- HMOX1 (heme oxygenase 1)
- ITGAD (integrin subunit alpha D)
- NR4A2 (nuclear receptor subfamily 4 group A member 2)
- PCDHGB6 (protocadherin gamma subfamily B, 6)
- PROKR2 (prokineticin receptor 2)
- RFX4 (regulatory factor X4)
- RGS9 (regulator of G protein signaling 9)
- RPS27A (ribosomal protein S27a)
- RSPO1 (R-spondin 1)
- RTN4RL2 (reticulon 4 receptor like 2)
- SCRT2 (scratch family transcriptional repressor 2)
- SGMS2 (sphingomyelin synthase 2)

Study: PMC6355686
